Set: CPC013 ASC 24H-s1249-10.0
Species: Homo sapiens
Database: Enrichr library LINCS L1000 Chem Pert
Set type: genes differentially expressed after treatment with a drug or compound
Resource: https://clue.io/

Up-regulated or higher (105):
- KLK13 (kallikrein related peptidase 13)
- NPAS2 (neuronal PAS domain protein 2)
- LOC100508797
- OR1D2 (olfactory receptor family 1 subfamily D member 2)
- PUS7L (pseudouridine synthase 7 like)
- ADCK2 (aarF domain containing kinase 2)
- HBB (hemoglobin subunit beta)
- OLFML2B (olfactomedin like 2B)
- SULT1E1 (sulfotransferase family 1E member 1)
- NOX5 (NADPH oxidase 5)
- DICER1 (dicer 1, ribonuclease III)
- PAH (phenylalanine hydroxylase)
- NTRK1 (neurotrophic receptor tyrosine kinase 1)
- HNRNPH3 (heterogeneous nuclear ribonucleoprotein H3)
- ITGB4 (integrin subunit beta 4)
- IMPG1 (interphotoreceptor matrix proteoglycan 1)
- MSX1 (msh homeobox 1)
- PIGF (phosphatidylinositol glycan anchor biosynthesis class F)
- PRAME (PRAME nuclear receptor transcriptional regulator)
- ANAPC5 (anaphase promoting complex subunit 5)
- PTMA (prothymosin alpha)
- TCF12 (transcription factor 12)
- CPA2 (carboxypeptidase A2)
- ATP5MJ (ATP synthase membrane subunit j)
- RETSAT (retinol saturase)
- YRDC (yrdC N6-threonylcarbamoyltransferase domain containing)
- MCTP1 (multiple C2 and transmembrane domain containing 1)
- HUNK (hormonally up-regulated Neu-associated kinase)
- SERPINA6 (serpin family A member 6)
- ITCH (itchy E3 ubiquitin protein ligase)
- DDAH1 (dimethylarginine dimethylaminohydrolase 1)
- KRT16 (keratin 16)
- SLCO5A1 (solute carrier organic anion transporter family member 5A1)
- NR4A2 (nuclear receptor subfamily 4 group A member 2)
- COX7B (cytochrome c oxidase subunit 7B)
- KRT19P2 (keratin 19 pseudogene 2)
- ITGB5 (integrin subunit beta 5)
- MPP3 (MAGUK p55 scaffold protein 3)
- SLC66A2 (solute carrier family 66 member 2)
- MAPRE3 (microtubule associated protein RP/EB family member 3)
- MTMR7 (myotubularin related protein 7)
- CLOCK (clock circadian regulator)
- NBR1 (NBR1 autophagy cargo receptor)
- MEIS3P1 (Meis homeobox 3 pseudogene 1)
- CACNA1I (calcium voltage-gated channel subunit alpha1 I)
- WDR59 (WD repeat domain 59)
- OR7C1 (olfactory receptor family 7 subfamily C member 1)
- PLXNB2 (plexin B2)
- HNRNPA3 (heterogeneous nuclear ribonucleoprotein A3)
- ICA1 (islet cell autoantigen 1)
- ERBIN (erbb2 interacting protein)
- PRDM4 (PR/SET domain 4)
- LDB3 (LIM domain binding 3)
- HUS1 (HUS1 checkpoint clamp component)
- ITGBL1 (integrin subunit beta like 1)
- ATXN2L (ataxin 2 like)
- FAM234B (family with sequence similarity 234 member B)
- NRP1 (neuropilin 1)
- CALU (calumenin)
- LTBR (lymphotoxin beta receptor)
- HSPG2 (heparan sulfate proteoglycan 2)
- NCR3 (natural cytotoxicity triggering receptor 3)
- GZMK (granzyme K)
- NPHS1 (NPHS1 adhesion molecule, nephrin)
- COX7A2 (cytochrome c oxidase subunit 7A2)
- LOX (lysyl oxidase)
- TBXA2R (thromboxane A2 receptor)
- LPCAT4 (lysophosphatidylcholine acyltransferase 4)
- CDK10 (cyclin dependent kinase 10)
- CD93 (CD93 molecule)
- ATP8B2 (ATPase phospholipid transporting 8B2)
- PPAN (peter pan homolog)
- COX7C (cytochrome c oxidase subunit 7C)
- HSPA13 (heat shock protein family A (Hsp70) member 13)
- HAX1 (HCLS1 associated protein X-1)
- MAP2K2 (mitogen-activated protein kinase kinase 2)
- ARHGAP19 (Rho GTPase activating protein 19)
- EXT1 (exostosin glycosyltransferase 1)
- ARHGAP22 (Rho GTPase activating protein 22)
- GJD2 (gap junction protein delta 2)
- MT1G (metallothionein 1G)
- CCND2 (cyclin D2)
- PRDM2 (PR/SET domain 2)
- CBLB (Cbl proto-oncogene B)
- KLHL26 (kelch like family member 26)
- ATP5F1D (ATP synthase F1 subunit delta)
- RENBP (renin binding protein)
- EZR (ezrin)
- H2BC8 (H2B clustered histone 8)
- ADRA1A (adrenoceptor alpha 1A)
- GM2A (ganglioside GM2 activator)
- NOX4 (NADPH oxidase 4)
- NUCB1 (nucleobindin 1)
- ITGA2B (integrin subunit alpha 2b)
- NSUN6 (NOP2/Sun RNA methyltransferase 6)
- LMX1B (LIM homeobox transcription factor 1 beta)
- PDE4DIP (phosphodiesterase 4D interacting protein)
- FERMT2 (FERM domain containing kindlin 2)
- ITIH4 (inter-alpha-trypsin inhibitor heavy chain 4)
- CAND1 (cullin associated and neddylation dissociated 1)
- DTNA (dystrobrevin alpha)
- HMOX1 (heme oxygenase 1)
- ALDH3A2 (aldehyde dehydrogenase 3 family member A2)
- RAB3GAP2 (RAB3 GTPase activating non-catalytic protein subunit 2)
- PPP6R1 (protein phosphatase 6 regulatory subunit 1)

Down-regulated or lower (132):
- ABCA5 (ATP binding cassette subfamily A member 5)
- ABCA6 (ATP binding cassette subfamily A member 6)
- ACO1 (aconitase 1)
- ADAM28 (ADAM metallopeptidase domain 28)
- ADAMTS2 (ADAM metallopeptidase with thrombospondin type 1 motif 2)
- ADH5 (alcohol dehydrogenase 5 (class III), chi polypeptide)
- ADM (adrenomedullin)
- ALDH18A1 (aldehyde dehydrogenase 18 family member A1)
- AOX1 (aldehyde oxidase 1)
- APOC4 (apolipoprotein C4)
- APOE (apolipoprotein E)
- ARHGAP28 (Rho GTPase activating protein 28)
- ASGR1 (asialoglycoprotein receptor 1)
- ASGR2 (asialoglycoprotein receptor 2)
- ASPH (aspartate beta-hydroxylase)
- ATF6 (activating transcription factor 6)
- ATP6V0C (ATPase H+ transporting V0 subunit c)
- ATXN7L1 (ataxin 7 like 1)
- AUP1 (AUP1 lipid droplet regulating VLDL assembly factor)
- AURKA (aurora kinase A)
- BAD (BCL2 associated agonist of cell death)
- BCAT2 (branched chain amino acid transaminase 2)
- BCR (BCR activator of RhoGEF and GTPase)
- BFAR (bifunctional apoptosis regulator)
- BHLHE40 (basic helix-loop-helix family member e40)
- BNIP3L (BCL2 interacting protein 3 like)
- BRD4 (bromodomain containing 4)
- BSPRY (B-box and SPRY domain containing)
- BUB1 (BUB1 mitotic checkpoint serine/threonine kinase)
- C1GALT1 (core 1 synthase, glycoprotein-N-acetylgalactosamine 3-beta-galactosyltransferase 1)
- C2CD2 (C2 calcium dependent domain containing 2)
- CA12 (carbonic anhydrase 12)
- CA4 (carbonic anhydrase 4)
- CADM3 (cell adhesion molecule 3)
- CADM4 (cell adhesion molecule 4)
- CALML5 (calmodulin like 5)
- CASP1 (caspase 1)
- CASP6 (caspase 6)
- CBLIF (cobalamin binding intrinsic factor)
- CCDC144A (coiled-coil domain containing 144A)
- CCHCR1 (coiled-coil alpha-helical rod protein 1)
- CCL5 (C-C motif chemokine ligand 5)
- CCNL1 (cyclin L1)
- CD33 (CD33 molecule)
- CDC25B (cell division cycle 25B)
- CDK14 (cyclin dependent kinase 14)
- CENPC (centromere protein C)
- CENPM (centromere protein M)
- CEP83 (centrosomal protein 83)
- CEP85 (centrosomal protein 85)
- CNOT4 (CCR4-NOT transcription complex subunit 4)
- COASY (Coenzyme A synthase)
- COMT (catechol-O-methyltransferase)
- CPNE1 (copine 1)
- CREB1 (cAMP responsive element binding protein 1)
- CTIF (cap binding complex dependent translation initiation factor)
- DAG1 (dystroglycan 1)
- DDX3X (DEAD-box helicase 3 X-linked)
- DHRS7 (dehydrogenase/reductase 7)
- DSG2 (desmoglein 2)
- DUX1 (double homeobox 1)
- EGR1 (early growth response 1)
- EIF4EBP1 (eukaryotic translation initiation factor 4E binding protein 1)
- EML3 (EMAP like 3)
- EPRS1 (glutamyl-prolyl-tRNA synthetase 1)
- EWSR1 (EWS RNA binding protein 1)
- EXOSC2 (exosome component 2)
- FADS2 (fatty acid desaturase 2)
- FADS3 (fatty acid desaturase 3)
- FAM53C (family with sequence similarity 53 member C)
- FBXO11 (F-box protein 11)
- FGFR2 (fibroblast growth factor receptor 2)
- FOXG1 (forkhead box G1)
- FOXI1 (forkhead box I1)
- FUBP1 (far upstream element binding protein 1)
- GDPD5 (glycerophosphodiester phosphodiesterase domain containing 5)
- GP2 (glycoprotein 2)
- GRB10 (growth factor receptor bound protein 10)
- GRIN2C (glutamate ionotropic receptor NMDA type subunit 2C)
- GRM1 (glutamate metabotropic receptor 1)
- GRN (granulin precursor)
- GYS1 (glycogen synthase 1)
- HAND2 (heart and neural crest derivatives expressed 2)
- HDAC6 (histone deacetylase 6)
- HFE (homeostatic iron regulator)
- HLA-DOA (major histocompatibility complex, class II, DO alpha)
- HOXA6 (homeobox A6)
- HPCAL4 (hippocalcin like 4)
- HTR3B (5-hydroxytryptamine receptor 3B)
- ICAM3 (intercellular adhesion molecule 3)
- ITGB3 (integrin subunit beta 3)
- JADE2 (jade family PHD finger 2)
- KCNH6 (potassium voltage-gated channel subfamily H member 6)
- MAP2K5 (mitogen-activated protein kinase kinase 5)
- MAPKAPK2 (MAPK activated protein kinase 2)
- METRN (meteorin, glial cell differentiation regulator)
- MUC1 (mucin 1, cell surface associated)
- NALF2 (NALCN channel auxiliary factor 2)
- NGRN (neugrin, neurite outgrowth associated)
- NPRL2 (NPR2 like, GATOR1 complex subunit)
- NR2F6 (nuclear receptor subfamily 2 group F member 6)
- NUS1P3 (NUS1 pseudogene 3)
- PAK4 (p21 (RAC1) activated kinase 4)
- PARP1 (poly(ADP-ribose) polymerase 1)
- PGAP4 (post-GPI attachment to proteins GalNAc transferase 4)
- PLS1 (plastin 1)
- PMPCA (peptidase, mitochondrial processing subunit alpha)
- PSMD2 (proteasome 26S subunit ubiquitin receptor, non-ATPase 2)
- PTK2B (protein tyrosine kinase 2 beta)
- PXDC1 (PX domain containing 1)
- RAB11B (RAB11B, member RAS oncogene family)
- RAI14 (retinoic acid induced 14)
- RECK (reversion inducing cysteine rich protein with kazal motifs)
- RSRP1 (arginine and serine rich protein 1)
- SCP2 (sterol carrier protein 2)
- SGCB (sarcoglycan beta)
- SIRT3 (sirtuin 3)
- SKIC2 (SKI2 subunit of superkiller complex)
- SLC25A14 (solute carrier family 25 member 14)
- SMARCD2 (SWI/SNF related BAF chromatin remodeling complex subunit D2)
- SMC1A (structural maintenance of chromosomes 1A)
- SMNDC1 (survival motor neuron domain containing 1)
- SORBS3 (sorbin and SH3 domain containing 3)
- ST3GAL6 (ST3 beta-galactoside alpha-2,3-sialyltransferase 6)
- STAT3 (signal transducer and activator of transcription 3)
- SYNGR3 (synaptogyrin 3)
- TBP (TATA-box binding protein)
- TIMP2 (TIMP metallopeptidase inhibitor 2)
- TXNL4B (thioredoxin like 4B)
- USP14 (ubiquitin specific peptidase 14)
- ZNF586 (zinc finger protein 586)
- ZNF821 (zinc finger protein 821)
